Gene set: BRD-K29395450_PIK-93_BT20_24_h_10_um
Species: Homo sapiens
Database: Harmonizome dataset LINCS L1000 CMAP Signatures of Differentially Expressed Genes for Small Molecules
Set type: small molecule perturbation
Association: gene-small molecule associations by differential expression of gene following small molecule perturbation
Measurement: gene expression by L1000 assay

Increased expression (50):
- 1060P11.3
- ABHD4 (abhydrolase domain containing 4, N-acyl phospholipase B)
- ALDH1A3 (aldehyde dehydrogenase 1 family member A3)
- ARHGAP32 (Rho GTPase activating protein 32)
- BACE2 (beta-secretase 2)
- BEX1 (brain expressed X-linked 1)
- CDK19 (cyclin dependent kinase 19)
- CEMIP (cell migration inducing hyaluronidase 1)
- CXCL12 (C-X-C motif chemokine ligand 12)
- ERAP2 (endoplasmic reticulum aminopeptidase 2)
- ERBB3 (erb-b2 receptor tyrosine kinase 3)
- FHL1 (four and a half LIM domains 1)
- FLRT2 (fibronectin leucine rich transmembrane protein 2)
- GBP2 (guanylate binding protein 2)
- H1-0 (H1.0 linker histone)
- H2AC6 (H2A clustered histone 6)
- H2BC5 (H2B clustered histone 5)
- HBP1 (HMG-box transcription factor 1)
- IGF2BP3 (insulin like growth factor 2 mRNA binding protein 3)
- IGFBP5 (insulin like growth factor binding protein 5)
- IRS2 (insulin receptor substrate 2)
- KDM3A (lysine demethylase 3A)
- LMO2 (LIM domain only 2)
- MTSS1 (MTSS I-BAR domain containing 1)
- NBR1 (NBR1 autophagy cargo receptor)
- PIK3IP1 (phosphoinositide-3-kinase interacting protein 1)
- PLCB1 (phospholipase C beta 1)
- PLEKHA5 (pleckstrin homology domain containing A5)
- PLSCR4 (phospholipid scramblase 4)
- PRKCH (protein kinase C eta)
- PTGES (prostaglandin E synthase)
- RALGDS (ral guanine nucleotide dissociation stimulator)
- RB1CC1 (RB1 inducible coiled-coil 1)
- REEP1 (receptor accessory protein 1)
- RGS5 (regulator of G protein signaling 5)
- RTN2 (reticulon 2)
- SCG5 (secretogranin V)
- SELENOP (selenoprotein P)
- SLC38A2 (solute carrier family 38 member 2)
- SOX4 (SRY-box transcription factor 4)
- SPOCK1 (SPARC (osteonectin), cwcv and kazal like domains proteoglycan 1)
- SRPX (sushi repeat containing protein X-linked)
- STOM (stomatin)
- TMT1A (thiol methyltransferase 1A)
- TNS1 (tensin 1)
- TPP1 (tripeptidyl peptidase 1)
- TSC22D3 (TSC22 domain family member 3)
- TSPAN8 (tetraspanin 8)
- TXNIP (thioredoxin interacting protein)
- YPEL5 (yippee like 5)

Decreased expression (56):
- ATP1B1 (ATPase Na+/K+ transporting subunit beta 1)
- BNIP3 (BCL2 interacting protein 3)
- CD24 (CD24 molecule)
- CDC6 (cell division cycle 6)
- CSE1L (chromosome segregation 1 like)
- CX3CR1 (C-X3-C motif chemokine receptor 1)
- DEFB1 (defensin beta 1)
- EIF5A (eukaryotic translation initiation factor 5A)
- ENO1 (enolase 1)
- F3 (coagulation factor III, tissue factor)
- FEN1 (flap structure-specific endonuclease 1)
- FGFR2 (fibroblast growth factor receptor 2)
- FOSL1 (FOS like 1, AP-1 transcription factor subunit)
- GINS2 (GINS complex subunit 2)
- GPI (glucose-6-phosphate isomerase)
- HPRT1 (hypoxanthine phosphoribosyltransferase 1)
- HSP90AB1 (heat shock protein 90 alpha family class B member 1)
- HSPA8 (heat shock protein family A (Hsp70) member 8)
- HSPD1 (heat shock protein family D (Hsp60) member 1)
- IMPA2 (inositol monophosphatase 2)
- KAZN (kazrin, periplakin interacting protein)
- KRT18 (keratin 18)
- KRT6B (keratin 6B)
- LIG1 (DNA ligase 1)
- MCM10 (minichromosome maintenance 10 replication initiation factor)
- MCM3 (minichromosome maintenance complex component 3)
- MCM6 (minichromosome maintenance complex component 6)
- MCM7 (minichromosome maintenance complex component 7)
- MRPL12 (mitochondrial ribosomal protein L12)
- MYBL1 (MYB proto-oncogene like 1)
- MYBL2 (MYB proto-oncogene like 2)
- PAICS (phosphoribosylaminoimidazole carboxylase and phosphoribosylaminoimidazolesuccinocarboxamide synthase)
- PDXK (pyridoxal kinase)
- PEG3 (paternally expressed 3)
- PFKP (phosphofructokinase, platelet)
- PFN2 (profilin 2)
- PGK1 (phosphoglycerate kinase 1)
- PGM1 (phosphoglucomutase 1)
- PLCXD1 (phosphatidylinositol specific phospholipase C X domain containing 1)
- PNP (purine nucleoside phosphorylase)
- PPP1R3C (protein phosphatase 1 regulatory subunit 3C)
- RANBP1 (RAN binding protein 1)
- RNASE1 (ribonuclease A family member 1, pancreatic)
- RRM1 (ribonucleotide reductase catalytic subunit M1)
- S100A9 (S100 calcium binding protein A9)
- SEPTIN9 (septin 9)
- SFN (stratifin)
- SLC43A3 (solute carrier family 43 member 3)
- TAGLN2 (transgelin 2)
- TFRC (transferrin receptor)
- TM4SF1 (transmembrane 4 L six family member 1)
- TPM1 (tropomyosin 1)
- TUBB (tubulin beta class I)
- TYMS (thymidylate synthetase)
- YWHAE (tyrosine 3-monooxygenase/tryptophan 5-monooxygenase activation protein epsilon)
- YWHAH (tyrosine 3-monooxygenase/tryptophan 5-monooxygenase activation protein eta)
